Organism: Mus musculus
Source: Enrichr library HDSigDB Mouse 2021
Set type: gene signatures collected for Huntington's disease research
Resource: https://www.hdinhd.org/

Genes (765):
Igsf23, Slc8b1, Fth1, Klf6, Rack1, Gns, Nr1d1, Mmp19, Dpysl3, Fetub, Cnppd1, Nectin2, Ufl1, Ppme1, Sh3bgrl3, Rgs4, Hcfc1r1, Iqsec1, Prr9, Maml2, Sptb, Plin2, Ube2g2, Dnajc5, Nampt,
Prdm10, Ywhag, Vwa1, Pdcd4, Il10rb, Cyb5r1, Fblim1, Nfkb2, Sparc, Fam162a, Nectin4, Lsp1, Kdm3a, Mxra8, Mpp2, Jmjd6, Arfgap3, Numbl, Insig2, Adm2, Prph, Lgals3, Sat1, Rhobtb1, Eci3,
Vegfa, Fez2, Mnt, Pkp2, Cox4i2, Palm, Akr1a1, Carhsp1, Ctsb, Iqcb1, Cish, Rhoq, Rpl13a, Dusp8, Sncg, Btg2, Plk3, Maged1, Nr4a1, Neu1, Mamdc2, Ccng2, P4ha1, Tagln2, Lamp1,
Vegfc, Eif3h, Ak4, Acot11, Slu7, Enpp5, Pvt1, Amotl1, Slc23a2, Bex3, Gpx4, Cacnb1, Alkbh6, Hdac5, Por, Tnfrsf12a, Septin8, H2ac19, Jun, Vma22, Rnf114, Maml1, Dmtn, Slc2a3, Mrgprf,
Zfand3, Rpl12, Pink1, Aamp, Rpl17, Ddr1, Btg1, Niban2, Masp1, Dusp5, Rab27a, Sgpl1, Gss, Tmem63a, Cald1, Cry2, Cacng3, Mrpl24, Washc1, Slc3a2, Erf, Rps3, Vps18, Tet2, Scpep1,
Plin3, Pim1, Kif21b, Pfkp, Ndrg4, Eif4ebp1, Loxl2, Foxo3, Hexb, Fbln2, Dysf, Syn1, Slc2a1, Pdlim2, Adora2a, Bsg, Pgam1, Hcn1, Klf3, Ddit4, Akap3, Slit1, Cst3, Ulk1, Runx2,
Hk1, Ubald1, Rnf181, Amotl2, Deptor, Mapk3, Sncb, Osgin1, Galnt15, Slc47a1, Stbd1, Cpeb4, Rhov, Tenm4, Tmem192, Bsdc1, Etv5, Ksr1, Mri1, Atf3, Sil1, Sh2b3, Guca1a, Oser1, Eef2,
Spg21, Hmox1, Phgdh, Aldoa, Grina, Amz2, Mib2, Rpl36, Fads3, Hbp1, Megf10, Ssh1, Slc39a3, Ppp1r13l, Tlcd3a, Nfe2l2, Apba3, Atg101, Zfand2a, Tada3, Agap1, Tmem43, Klc4, Manbal, Hid1,
Gdf15, Nipal3, Mxi1, Poli, Lcor, Wwtr1, Ldha, Stom, Acot1, Pnrc1, Atf4, Zswim4, Stx7, Mthfd1l, Usp22, Creb3l2, Tmem86a, Kbtbd11, Rps14, Rasa4, Zfas1, Nop53, Hlx, Nbr1, Tiparp,
Rpsa, Aplp1, Zbtb7b, Lgals1, Mif, Amhr2, Ddrgk1, Dgat2, Xpnpep1, Stra6, Snx3, Il6st, Tppp3, Mn1, Slc7a11, Isg20, Hacl1, Pdgfrb, Stmn4, Lrp5, Bckdha, Bcar1, Slc41a2, Cstb, Chchd6,
Hilpda, Rpl10a, Antxr2, Fa2h, Rap1b, Unc119, Rbpj, Hpcal1, Anxa6, Afap1l1, Per1, Synj2, Plbd2, Rarg, Ptpn23, Fam53c, Grn, Etnk2, Gna12, Tmem198, Ptgr1, Chchd10, Strn, Psap, Osbpl9,
Aldh2, Thra, Col16a1, Plat, Gadd45g, Ankrd37, Mtln, Itm2c, Trib3, Hs1bp3, Arid5b, Arhgap22, Klf5, Cyb5r3, Dag1, Pfkl, Yif1b, Stk40, Prkg2, Arhgef2, Cebpb, Ccn1, Rnd1, Fdft1, Diras1,
Ass1, Tbl2, Kdm4a, Kif3a, Stk32c, Mr1, Ccni, Flot1, Daam1, Mfge8, Tubb6, Sertad1, Hk2, Cd63, Dusp4, Rras, Hvcn1, Clu, Tnfaip3, Ptprt, Rps19, Sema6b, Ephx1, Lrrc41, Igf2bp2,
Rbp4, Trim16, Cd81, Narf, Kcnab2, Unc5b, Tbc1d20, Hdac4, Mef2d, Naglu, Galm, Tnfaip2, Ctsd, Mmp11, Pkm, Pafah1b3, Gabarap, Spryd3, Tcn2, Aldh1l2, Map6d1, Tmem231, Spidr, Bnip3l, Slc16a3,
Natd1, Ghitm, Lgi1, Flnc, App, Capn2, Mea1, Mogat2, Usp30, Rnh1, Nub1, Osbpl2, Rit1, Ablim3, Gys1, Egln1, Tsc22d1, Cryz, Rhbdd1, Ppp2r1a, Anxa2, Calcoco1, Gem, Gpr137b, Anxa5,
Ifnar2, Samtor, Sdc3, Fam114a2, Hgs, Pecam1, Fos, Igfbp6, Sybu, C3, Mical2, Npc2, Tpt1, Vgf, Fam50a, Ddah2, Cep170b, Eml2, Ddit3, Gm2a, Pttg1ip, Gstm2, Serinc2, Eno1b, Cox6a2,
Wbp2, Slc1a7, Grhpr, Myh9, Coxfa4l2, Myadm, Rps15, Ampd3, Hexa, Pgm1, Jph3, Plod2, Prdm8, Ier5l, Chd2, Tmem176a, Rnf19a, Rnf126, Pltp, Fstl3, Ccnd3, Cfap36, Pdk1, Bmp2k, Runx3,
Bnip3, Gtpbp2, Tnip1, Brd4, Itga3, Cyfip2, Adm, Ctsa, Gadd45a, Nfe2l1, Prelid1, Ndrg1, Tcp11l2, Prnp, Meak7, Ccrl2, Got1, Tubb2b, Alkbh5, Anxa4, Wfs1, Trappc6a, Snhg15, Ppp1r3b, Naga,
Bex1, Triobp, Syf2, Fosl2, Dlg4, Taf15, Stac2, Slc37a4, Higd1a, Nudt18, Rpl28, Pdzk1ip1, Iqsec2, Ncoa3, Reep6, Syngr1, Rab11fip5, Ptges, Myh7b, Mkrn1, Pla2g2e, Rph3al, Tspyl1, Hpse, Arhgdia,
Marchf9, Atp6v1f, Th, Paqr3, Pou6f2, Notch3, Prr13, Stx11, Ciart, Epm2a, Gnaz, Klhl24, Slc15a4, Aqp3, Cd82, Rpl18, Fbxo25, Rubcn, Rab31, Jund, Azin2, Mvp, St3gal1, Tbx1, Mgarp,
Cd40, Card19, Mcam, Rab22a, Ascc2, Cdkn2a, Wdr54, Pparg, Pla2g12a, Pmm1, Igfbp4, Tmem53, Cavin3, Spred2, Flcn, Snhg7, Cxcl10, Sh2d3c, Zyx, Fosb, Rassf1, Pdxp, Srxn1, Entpd3, Pxn,
Flnb, Ubb, Rhbdf2, Leprotl1, Rorc, Pard6a, Pygl, Cdc42ep1, Arhgdib, Prkcd, Pomc, Scg2, Cldn23, Tom1, Egr2, Tfe3, Ruvbl2, Cmip, Ppard, Slc38a7, Blvrb, Bri3, Atp6v0c, Maf1, Eps8l2,
Ldlrap1, Vps11, Caly, Rpl3, Ptch1, Cotl1, Rpl18a, Vat1, Bbc3, Prkar1a, Saraf, Cd47, Dusp1, Jup, Tpi1, Eif4b, Usf2, Pgk1, Mxd1, Akt1s1, Selenbp1, Egln3, Higd2a, Bahcc1, Otud3,
Serinc3, Kdm7a, Ctnna1, Atp6v1b2, Cxcl3, Ctsz, Cat, Gabarapl1, Erbb3, Map1lc3b, Arhgef11, Septin5, Rps12, Prnd, Bhlhe40, Ccdc184, Atf6, Wasf2, Padi3, Ptgs1, Slc6a9, Ppp1r15a, Sirt2, Ube2h, Mapre3,
Prmt2, Scarb2, Arl13b, Arl4d, Atp6v1g1, Tinagl1, Gstp1, Msn, Akna, Odad4, Lpin1, Agpat4, P4ha2, Stk24, Abcc1, Lix1l, Ace, Evi5l, Igfbp2, Aldoc, Ypel5, Fabp3, Lama4, Pdxk, Tbck,
Dusp10, Clic1, Tbc1d9b, Rhoc, Emp3, Gaa, Map3k14, Vhl, Eaf1, Grhl2, Med15, Stard5, Pik3ip1, Rbms2, Rps18, Lgals8, Wsb2, Tmod1, Procr, Phlda1, Pim3, Rplp0, Stard4, Nupr1, Cox7a2l,
Nxph4, Dbndd1, Ypel2, Ier3, Elfn1, Wdtc1, Cdkn1a, Adgrd1, Soat1, Cln6, Tusc3, Adgrg1, Prelid2, Sema4g, Ndufv3, Rsbn1, Npc1, Cystm1, Crebrf, Lonp1, S100a11, Maff, Cda, Mcrip1, Khnyn,
Uba52, Syne1, Atg9a, Arhgef10l, Sqstm1, Cavin1, Gapdhrt2, Kmt2e, Ache, Stam, Rnf157, Prkcz, Eno2, Tubg2, Efcc1, Cerk, Wipi1, Sesn2, Dyrk1b, Pvr, Trim66, Uap1l1, Kdm5b, Agl, Faim2,
Serpine1, Nfkbia, Ubap1, Ero1a, Plekha2, Ttc12, Papss1, Tanc1, Trim32, Cox7a1, Lrp2bp, Atg13, Map1lc3a, Dhrs7, Herpud1, Tex264, Slc44a1, Ubald2, Niban1, Kdm4b, P4hb, Dnajc16, Kdelr3, Fam219a, Litaf,
Map2k1, Rabac1, Cd74, Stat3, Cdsn, Gpr146, Nat9, Gna15, Ndel1, Rsph9, Neo1, Mxd4, Agtrap, Abhd18, Sorbs3, Csrp1, Ndrg2, Avpi1, Dnajb12, Bhlhe41, Selenow, Tmem8b, Kdm6b, Ropn1l, Gsn,
Galk1, Plcd3, Pef1, Rpl19, Fcgrt, Armh4, Cercam, Pld3, Map3k1, Rcn3, Avil, Lif, Ypel3, Mcub, Fau

Set: Genes Up-Regulated In Neuro2a Htt72Q-ni Vs Htt25Q-ni PMID28743452
Study: PMID:28743452
